Set: PIP4K2B
Species: Homo sapiens
Database: Harmonizome dataset LINCS L1000 CMAP CRISPR Knockout Consensus Signatures
Description: phosphatidylinositol-5-phosphate 4-kinase, type II, beta. The protein encoded by this gene catalyzes the phosphorylation of phosphatidylinositol-5-phosphate on the fourth hydroxyl of the myo-inositol ring to form phosphatidylinositol-5,4-bisphosphate. This gene is a member of the phosphatidylinositol-5-phosphate 4-kinase family. The encoded protein sequence does not show similarity to other kinases, but the protein does exhibit kinase activity. Additionally, the encoded protein interacts with p55 TNF receptor. [provided by RefSeq, Jul 2008] (NCBI Entrez Gene Database, 8396)
Link: https://ncbi.nlm.nih.gov/gene/8396
Set type: gene perturbation
Association: gene-gene associations by differential expression of gene A following perturbation of gene B
Measurement: gene expression by L1000 assay

Increased expression (250):
S100A8, S100A9, RPS4Y1, MFAP5, HSPA1A, FABP4, SERPINB5, IFITM3, IFITM1, SSBP2, S100A7, CRYAB, IFI6, PERP, KRT14, OLFM4, ACKR3, PCNA, KRT16, AHNAK2, KRT6B, DIPK1A, BBOX1, IFITM2, KDM5D,
ANPEP, TMEM45A, ZIC1, CCNF, AZGP1, GPI, ADIPOQ, MT1E, CRABP2, LGALS4, GOLT1B, ADH1B, KLK5, HTRA1, KRT5, EIF1AY, LCN2, PCK1, CFB, CHPT1, CLU, IL1RN, PTPRZ1, SPRR1B, DHRS3,
ASS1, KRT6A, HNRNPL, MT1HL1, TIMP3, CASP2, PI3, PRDX2, GPER1, CXCL14, CXCL1, TM4SF1, KANK1, TRIM29, MT1G, MMP3, PPL, IDH2, SCRG1, MT1H, FAR2, HSD17B2, SPARC, TMT1A, TUBB4B,
S100A14, CXCL12, DSP, EMP1, SLC43A3, MUC2, PLBD1, SQOR, THBS1, CD36, FBN2, C1S, MBD2, MAB21L2, NINJ1, SORBS1, FBLN2, AKR1B10, IRF6, PLIN1, CYTL1, POLR2E, PDCD4, MT1X, INHBA,
CCN2, AUTS2, ATP5F1D, LCP1, OXA1L, NREP, CYP27A1, ADH1C, ABCA1, GPSM2, PLK2, PXDN, COX5B, TUBB2A, MAFB, CYP1B1, SPON1, POLR2I, GPM6B, SELENBP1, TUBB3, S100B, CCDC85B, AK4, PLK1,
MGP, C1R, FGFBP1, OPHN1, LOX, RNPS1, SFRP1, COL9A3, FH, SCAND1, ASPN, ADAMTS5, HEBP2, FZD6, AKR1C2, GAS6, SNCA, CAPNS1, NFKBIE, DDX3Y, GREM1, SUPV3L1, AKR1C1, CLCA1, XPNPEP1,
GAPDH, HMGA1, CDKN1B, NOTCH1, RAB4A, H2AC25, UQCRC1, GYPC, SLPI, HES1, TNFAIP8, ATP6V0E2, ZNF706, KIFC1, ZMIZ1, EPRS1, AMDHD2, RABAC1, HOPX, PRELP, SPINK4, CSTA, PTPRD, CCN5, CAVIN3,
PCBP1, MFGE8, ADM, FXYD3, NPEPL1, ATP2B4, SPRR1A, CEL, GPA33, CPE, CLCA2, PSMD6, SFN, GRIA2, KLK7, KRT1, RPL29, CALML3, ABCB1, NES, TMEM59, ABLIM1, TIMP4, THBS2, TMEM230,
CRLF1, PMP22, BHLHE41, PCOLCE, CBR3, SDC3, IDH3B, FABP7, CD44, SNRPB, SOX9, PTPRCAP, NOP53, LAGE3, CNPY3, CARMIL1, ETHE1, HBD, SERPINB2, FHL1, HMGCR, NDUFS7, RANBP1, HSPA6, CCNA2,
ELOB, CLTB, TNC, FABP1, TUBA4A, CYFIP2, IGLL1, MIA, SMAD7, LYPD1, CUTA, RETSAT, HIGD1A, RSAD2, USF2, BBLN, IKBKE, ALDH1A3, TRPS1, ACAA2, CDX1, EIF3K, MYL12B, ST6GALNAC2, RUVBL2

Decreased expression (250):
XIC, AGR2, DHRS2, AMIGO2, ARG2, MDK, CST1, HS3ST1, TFPI2, CPM, GUCY2C, NDNF, PEG3, KRT19, STEAP1, NLRP2, PIP4K2B, IGFBP4, TGM2, ITPR1, BEX1, CADM1, SRC, CBX1, TTN,
TNNC1, ACTA1, LEF1, CXCL9, SERINC5, PCTP, FGG, HGD, GSTM3, CKM, GZMA, DEPTOR, KLHL41, PRAME, NEFH, MYBPC1, CTNNAL1, VLDLR, DIRAS3, PRKCA, ABCC4, PCGF2, HNMT, GALNT7, NRGN,
TBC1D9, MSX1, TRPM4, ABCC3, ENC1, DLK1, ANXA10, PAFAH1B1, CLEC11A, RHOB, GREB1, EXOC7, RADX, SLC39A6, ACTN2, TNNC2, SLC25A36, DDX42, CX3CR1, PLAAT3, HOXC6, SERPINA1, MTRR, STXBP2, MMP7,
DUSP6, NVL, SIM2, COTL1, HOXB6, GZMK, FHOD3, KMO, PPM1H, MYL1, PCCA, LY75, SLC15A2, ENPP2, DAPK1, IGF2BP3, SNX11, TSPYL5, PLEKHM1, TSPAN8, SMC1A, FTH1, SCUBE2, ANKMY2, MYL2,
MYRF, BASP1, PLA1A, MLPH, ACSM3, TNNT1, RXYLT1, NELL1, RAB40B, F13A1, IRAG2, PLAAT4, MYBPC2, NAAA, MB, INHBB, MICAL2, CRIP1, SUCO, CAPN3, FASTKD3, P4HB, PAPSS2, NPEPPS, TMED5,
EEF1A2, FUCA1, TOX3, ADGRF5, PCLO, USP13, CALCB, OSMR, DYNC1I1, GGT1, C4BPA, NPL, SYNRG, PPP1R13B, OLFM1, ING2, SPINT2, SPATA20, ACSF2, SLCO1B3, APOBEC3G, HS2ST1, SFTPC, FBP1, TFF1,
RAMP3, CANT1, LBH, LGALS3BP, MYOT, SLC7A5, TIMM9, TCAF1, IL7R, LDB3, COPZ1, CD40, APPBP2, EPHA4, DUSP3, SLC38A10, TOM1L1, SLN, BPHL, ERBIN, MYO10, CSRP3, GALNT11, CD52, ALCAM,
OFD1, EIF4G1, BIRC2, RPA3, PIP4K2A, SLC16A5, SLC35B1, PDGFC, SNAP23, MYLK, PRKCB, DHX40, COL4A3, ZNF589, PAEP, WSB1, RPS6KB1, CEACAM6, POLG2, KDM6A, GGTLC1, MCCC2, SLC39A8, HIC2, NFE2,
TTC19, UBE2Z, LARP6, TAX1BP3, MAP3K9, PDLIM5, MYH2, TRIM68, RHOBTB3, PARM1, NEDD9, GPD1L, MAP2K6, FADS1, UPK1B, COL9A2, RABEP1, CXCL13, NPLOC4, CCL19, ADORA2B, ADGRE2, MIS18BP1, STS, POPDC3,
ITGA3, PUDP, SUB1, RABGAP1L, ABCA5, ADCY1, TMEM41B, HOMER1, LRRC59, NSF, MERTK, CENPX, NAIP, FOXE1, CHP1, ACACA, AKAP10, MYC, SLC16A4, PPP3CA, GMFG, LRPPRC, HERC2, SHTN1, CUEDC1
